Organism: Homo sapiens
Source: Enrichr library L1000 Kinase and GPCR Perturbations
Set type: genes differentially expressed after knockdown, knockout, mutation or overexpression of the named gene
Resource: https://clue.io/

Up-regulated or higher (300):
C1orf50, FAM186A, MRTFA, ANKRD55, MC3R, LOC100506571, TRBV10-2, SPACA1, IRGC, FZD8, FBXL8, C5AR2, TIGD6, KIF2A, SOX1, HTR7P1, PIERCE1, SLC7A5, CRACDL, H2AC18, WNT6, NECTIN1, GPR137, CYP2A7P1, OR7A17,
RS1, MKRN7P, OSGIN2, IMPG2, GRIN2C, ST8SIA2, ERP44, ASIC3, ALPI, HCRTR1, DNAI2, COL4A3, SLC25A4, GDF9, KCND1, GRIA4, PYGO1, CBLB, KRT3, ZNF814, MZF1, LPAL2, NUDT7, LRRC14, HSPA4,
AMBN, POU3F3, LYRM9, RHEB, SEC14L4, ZNF442, CDY1, ZNF696, GUCY1A2, RECQL5, NPY2R, KCNJ9, CRYGC, ELOA2, PHAF1, SARS1, FRS3, FZD9, COQ7, CRYGA, LPL, OPRM1, LINC00474, ATP2B3, LRRC61,
FGF8, EFNA4, CRYBA1, DLX4, IQCK, GFER, GDF11, WDTC1, SAFB2, PACC1, SLC2A11, GABRR2, S100A4, CEMP1, VIM, IRS4, KCNA2, SPAG11A, PKD2L2, DBF4B, BUB1B, LRIT1, CCT8L2, TTC31, TLX2,
LOC145678, ZNF586, SYN3, SLC6A20, POU3F4, VAX2, CDK13, HOXD9, MYO7B, GRIN2D, ADAM3A, MATR3, CADM4, WRNIP1, FAM182B, HEXA-AS1, CDK7, YIPF4, ZSCAN32, GLRA3, RBM48, MYCNOS, TRPC3, MRPL41, XYLB,
ZNF460, NCBP1, HTR3B, FOXB1, LY6G5C, LOC100131298, PRKN, ZNF174, TCP10L3, LMX1B, PRKAG2, LOC100287590, LOC647070, SPATA6, H2BC15, ZNF35, SNX1, ZNF440, LY6G6E, PLA2G3, SH3TC2, NAG18, GPR6, ADAM18, ADAMTS20,
AZGP1P1, KCNIP2, SLC66A1, CDC25C, CHAT, GPR68, PIAS2, FAM204A, BTN2A3P, ETV3, EFR3B, OPRL1, NR4A1, MIR600HG, H2BC14, SLC26A1, KIAA1654, ABCF2, NEUROG3, ALX4, PPY2P, SNTB2, SCN2B, GADD45A, RAB40A,
GRIN2B, TMOD2, MRPS18C, AP4E1, SYCE1L, ZPR1P1, PIN1P1, MFAP3, SCIN, INTS15, LOC57399, POLL, GCGR, DMP1, HCRT, TRIM31, CLCN7, OCLM, ELP6, TULP1, P2RX2, TIMM22, PCDHGC3, TBX1, HHLA2,
CDC14A, TRPV4, TOP3A, PYCR3, FBXO24, UNC5C, RBBP9, B9D1, CAPN10, CBARP, ELK4, GABRB2, CEP162, IDUA, BTF3P11, KDM4A, MAPK4, ADAM22, RPAIN, CCDC87, STAB2, GSTA3, NFRKB, PGP, TLE6,
IZUMO4, NOP14-AS1, NR5A1, RPL19, ZNF355P, EDN2, PTH, SCN10A, TP53BP1, FLJ11292, P2RX3, TERF2IP, TCTN3, CNOT4, FOXL1, BCO1, PRDM8, ADARB2, PCDHGA11, PDPK1, CACNA1I, LRTM1, FOXD3, SLC25A30, TAOK2,
LBX1, PRPF40A, FAM131B, GPR173, BMP3, JRK, PEX16, GNGT1, NMUR1, GPR85, BTN1A1, KRT23, CCAR2, CFAP410, APC, GPR37L1, DGCR6L, CHMP6, TRAPPC9, DNAAF8, TRPC5, CABP2, DDR1-DT, ZNF205-AS1, PLA2G2E,
CDX4, CFAP74, HES2, DCAF13, ACBD4, HOXD12, TIAM1, SMAD6, PRDM9, RXFP3, CHRNA4, CYLD, CYP1A2, ZFTRAF1, ARL2BP, NKX6-1, VPS9D1, DNAJC15, SMIM2, CCDC144A, TNP2, CCDC40, MTHFR, ZNF771, IL17A

Down-regulated or lower (300):
CEACAM21, OR6A2, SNAPC2, PPARD, KCNAB3, HECW1, OR1F1, RHO, MYF5, KCNK13, NOS1, CCDC71, HTT, CNGB3, RAI14, DMC1, KRTAP4-7, RPL7A, KIF15, NUP155, GNL3LP1, HAUS5, GPR45, IL12A, GATB,
LFNG, SHB, MELK, SIGLEC7, FNDC8, SPDEF, DCAF1, PCBD1, CAPN2, ADAMTSL4, CNKSR1, RPS10, IL10, BTG4, JAK2, GJB3, ATXN8OS, TAF1A, KRT19P2, OXCT2, ANP32CP, ATOSB, RECQL4, NUP93, BRD7P3,
ARHGAP33, RNF121, EXT1, DDI2, FAM120A, BCL2, HOXB3, SP3P, RPA4, ZBTB7B, GCNT2, C22orf46P, RORB, TSPAN32, PML, SH3BP1, EYA3, KPLCE, WDR62, TMEM74B, RPL30, PPP1R3A, GNB5, GABRG3, LIMK1,
LMAN1L, TBC1D2B, MRPL13, CYTH3, CCDC51, FAM66D, SPTBN4, CAD, URB1, PHF24, ALX3, KRT83, TBL1Y, ATP2A2, BRCA1, VPS54, MYOG, RPL9, RPL5, SNX16, UBE3B, ZNF518A, MIA2, FGF23, HIC2,
NOX5, MTUS2, CRYBB3, PLCB2, NEUROD6, HCFC1, KCNAB2, NCAPH2, SPINT3, KLK15, APOL3, RPS18, SLC45A2, ARIH2, RPS3A, MECR, CCZ1, LILRB3, GSK3A, RGSL1, R3HDM1, NAV3, STMN1, PLCL2, NECTIN2,
SLC43A1, OR5I1, BIN3-IT1, ATP5PO, WASL, ZCWPW1, HLCS, TBL2, FABP2, IRF4, PBRM1, RPS15, VPS53, RPS4X, GTF3C2, PIWIL2, TAP2, GRK3, RRP7A, GJC2, WDR59, GPN1, POLB, SGCD, TTC27,
DDX28, GSTCD, PSMD2, DTNB, AP4S1, VIPR2, ADAM30, JPH2, LILRB1, MAPK11, GCN1, BUB1, INPP5B, CLUH, SCN4A, NRP2, LOC646934, MINDY2, CTDNEP1, DUX1, INE1, MON2, GABRR1, SRC, ANKRD2,
MTX2, CCDC33, ZWINT, CSF1, BCL2L10, FKBP6, SLC12A9, RAB3GAP2, JMJD6, UCP3, CRKL, SLC66A3, S1PR2, PIDD1, TBX19, FSTL4, CDCA8, ZBTB32, ITSN2, MOS, CDK1, ITGB1BP1, UQCRC1, DLG4, TIMELESS,
IGHG1, DCHS2, ATF7, ANAPC1, TTLL5, PSMB1, FAM124B, LOC730227, MOGS, DAB1, OTUD7B, SPON2, OR2J2, TEX13B, ATG10, ADAM20, FASLG, RAB27A, TRIP11, MYCBP2, CHRNA6, TTBK2, LCMT2, CDK2, VAC14,
NUCB2, ARHGAP26, CEACAM3, PTPN22, CCDC93, TBX6, NEURL1, ZP2, SLC19A4P, FAM149B1, EXOC6B, OTUD4, NAALADL1, RRP1, IGH, ALOXE3, HOXB8, ZBED4, GPX5, SRF, CLCN1, SUPT20H, SMURF1, PTPRJ, FOXRED2,
THRAP3, GABARAPL3, RPL27, COX10, LOC100131510, TTC21B, EXOG, SEC14L5, GCNT4, PSMD14, C2orf72, KDM4C, RFC4, SCAP, NFATC1, KRT37, ELAVL3, PCNX1, SPAG7, AMN, KNTC1, TYMS, NSD2, AVP, CMKLR1,
BRF1, N4BP2L1, GART, LINC00260, PHTF2, ELL, KCNC4, RPS24, ANKS1B, CINP, NT5M, CRYBB2P1, ZNF41, ECH1, DHODH, MRPL24, MAP2K4, ENOX2, TPT1, SLC4A5, MTOR, HYOU1, LTB4R2, CNTLN, OR52A1

Set: TLK2 knockdown 96h HCC515
